Organism: Homo sapiens
Source: Harmonizome dataset CM4AI KOLF21J CRISPRi Gene Perturbation Atlas
Set type: gene perturbation
Association: gene-gene perturbation associations by differential expression of gene A following perturbation of gene B
Measurement: gene expression by RNA-seq

Increased expression (235):
CD300E, IGFL2, TMEM176A, SCGB3A1, PRELP, AKR1C2, MGAM2, PCDHB4, MILR1, TNFSF15, ALOX15, WDR87, SLC6A7, TAS2R31, RAET1E, HBA2, HNF4A, NTRK1, TSSK4, NDRG1, IL11RA, LRRD1, CRISP1, TKTL1, PAX6,
PRSS36, SPDYE11, TBATA, B3GNT8, GRIN2C, TRPC5OS, MPL, BMP3, MRC1, KIAA2012, LCN15, THRSP, TUBB1, CIITA, MFAP5, ARSF, SLC39A5, SLC9C2, RFPL2, FAM221B, RSPH4A, ITIH2, LOC124900192, AVPR1A, AVPR1B,
RHCG, SPRR2F, PDC, TFF2, ADRB3, SLC25A2, PROZ, GBP2, ARX, SLC7A13, COXFA4L2, ZC3H11C, LITAFD, LINC02268, LINC02798, INSYN1, SPAAR, H2AC1, DEPP1, SPATA25, GATA2, SLC22A8, ZIC4, GOLGA7B, ANXA13,
FCER2, DAO, PYDC1, PTGDR2, TMIE, RAB44, NHLRC1, TFEC, GDF10, SOAT2, LGSN, LRRC72, PLEK2, VCX3B, S100G, RASAL3, C1QL2, MYH13, RLBP1, WFIKKN2, OR9A2, POU3F2, SMIM23, WFDC8, TRIM50,
APOL1, TRPM5, PCDHGA4, MUC13, TUBAL3, DHRS7C, ISLR, RTN4RL1, ERP27, AQP8, PMP2, HS3ST6, HSF4, HGFAC, A3GALT2, GAL3ST2, FNDC9, ACSM1, CST4, CLDN34, GPR12, C6orf163, C5AR2, FOXP3, TMEM45B,
CHI3L1, RIN1, CPN2, ABRA, FXYD3, ADAM18, GBX2, CD180, FKBP1C, TTC22, NR4A3, GOLGA8Q, EPHB3, NLRP14, EFCC1, GCGR, NR5A1, KLK11, ALLC, CCNO, LHB, TGM6, KLK7, SLCO2B1, ITGB3,
CRYBA1, TPPP3, ART1, FAM9B, ANGPTL7, S1PR5, CNTN5, SPNS2, CHDH, BGN, RPL10A, WDR43, RBP1, DLL3, EEF1A1, TPT1, NPHP1, KANK1, RAD18, COPG2, SMIM10L1, TEX46, ARHGAP19, CHRM1, ZBTB4,
ATP2A3, GATC, KCNF1, MTTP, GHRL, C10orf67, EXD1, CLCNKB, CSPP1, IL40, NACA2, RSPH10B2, UGT1A8, MPPE1, ABHD4, DXO, SF3B5, INAVA, TRAPPC11, SYT15, LRRIQ1, KNSTRN, NOP10, TASOR2, DPP8,
TIPARP, DHX57, ATF6B, DDB1, CDC42EP1, TRABD2B, DDX51, LLPH, SLC33A2, SMN1, RPS13, SOCS1, MTERF3, SETD7, SLC27A2, COPS3, SPRY1, SH3BGRL3, PMS2, NMU, EXOC3L2, RPL38, MPG, CYTL1, TPBG,
IRF3, CCDC126, RGN, UBE2F, CASP7, TMEM182, NOL12, TPD52L2, RPS23, ZCCHC14

Decreased expression (133):
- RBM44 (RNA binding motif protein 44)
- SMIM41 (small integral membrane protein 41)
- TMEM150B (transmembrane protein 150B)
- PLK5 (polo like kinase 5 (inactive))
- SV2C (synaptic vesicle glycoprotein 2C)
- PTGER4 (prostaglandin E receptor 4)
- PTGER2 (prostaglandin E receptor 2)
- TREH (trehalase)
- TRPV6 (transient receptor potential cation channel subfamily V member 6)
- FAM161B (FAM161 centrosomal protein B)
- PTGDS (prostaglandin D2 synthase)
- CLDN14 (claudin 14)
- CHTF8 (chromosome transmission fidelity factor 8)
- CYGB (cytoglobin)
- SOST (sclerostin)
- GPR78 (G protein-coupled receptor 78)
- RDH16 (retinol dehydrogenase 16)
- ABCA4 (ATP binding cassette subfamily A member 4)
- THEM6 (thioesterase superfamily member 6)
- GALNT15 (polypeptide N-acetylgalactosaminyltransferase 15)
- SLC30A4 (solute carrier family 30 member 4)
- NME8 (NME/NM23 family member 8)
- CTXN2 (cortexin 2)
- FAM167B (family with sequence similarity 167 member B)
- TMEM233 (transmembrane protein 233)
- ACSL1 (acyl-CoA synthetase long chain family member 1)
- ATP10B (ATPase phospholipid transporting 10B (putative))
- CISH (cytokine inducible SH2 containing protein)
- LGALS14 (galectin 14)
- SVOP (SV2 related protein)
- ARHGAP40 (Rho GTPase activating protein 40)
- WNT4 (Wnt family member 4)
- CXorf58 (chromosome X open reading frame 58)
- MINDY4B (MINDY family member 4B)
- RASSF10 (Ras association domain family member 10)
- CFAP97D2 (CFAP97 domain containing 2)
- AMH (anti-Mullerian hormone)
- CDK19 (cyclin dependent kinase 19)
- MAN2A2 (mannosidase alpha class 2A member 2)
- AVIL (advillin)
- CXCL17 (C-X-C motif chemokine ligand 17)
- SPAG5 (sperm associated antigen 5)
- SCLY (selenocysteine lyase)
- MLLT1 (MLLT1 super elongation complex subunit)
- TMEM106A (transmembrane protein 106A)
- CASP8 (caspase 8)
- H3C4 (H3 clustered histone 4)
- TULP3 (TUB like protein 3)
- SLC6A11 (solute carrier family 6 member 11)
- ATP1A1 (ATPase Na+/K+ transporting subunit alpha 1)
- MBNL1 (muscleblind like splicing regulator 1)
- C1orf159 (chromosome 1 open reading frame 159)
- SYN2 (synapsin II)
- KIAA1217 (KIAA1217)
- GABRG1 (gamma-aminobutyric acid type A receptor subunit gamma1)
- SYNPO (synaptopodin)
- ZNF774 (zinc finger protein 774)
- XPO6 (exportin 6)
- DTYMK (deoxythymidylate kinase)
- MED29 (mediator complex subunit 29)
- PPP6R2 (protein phosphatase 6 regulatory subunit 2)
- ALKBH4 (alkB homolog 4, lysine demethylase)
- DPM2 (dolichyl-phosphate mannosyltransferase subunit 2, regulatory)
- GABRB3 (gamma-aminobutyric acid type A receptor subunit beta3)
- MROH6 (maestro heat like repeat family member 6)
- ADH6 (alcohol dehydrogenase 6 (class V))
- NOXRED1 (NADP dependent oxidoreductase domain containing 1)
- EMB (embigin)
- MOB3A (MOB kinase activator 3A)
- LHX1 (LIM homeobox 1)
- MC1R (melanocortin 1 receptor)
- HSD3B7 (hydroxy-delta-5-steroid dehydrogenase, 3 beta- and steroid delta-isomerase 7)
- IRF6 (interferon regulatory factor 6)
- SLC39A1 (solute carrier family 39 member 1)
- ANKHD1 (ankyrin repeat and KH domain containing 1)
- YKT6 (YKT6 vesicular SNARE protein)
- HSD17B6 (hydroxysteroid 17-beta dehydrogenase 6)
- CTNND2 (catenin delta 2)
- IL6ST-DT (IL6ST divergent transcript)
- ZNF595 (zinc finger protein 595)
- LCN10 (lipocalin 10)
- STX19 (syntaxin 19)
- MEF2C (myocyte enhancer factor 2C)
- ZBED8L (ZBED8 like)
- TMEM266 (transmembrane protein 266)
- SCN7A (sodium voltage-gated channel alpha subunit 7)
- ANXA9 (annexin A9)
- BAZ2A (bromodomain adjacent to zinc finger domain 2A)
- GRM4 (glutamate metabotropic receptor 4)
- CPOX (coproporphyrinogen oxidase)
- SYNE1 (spectrin repeat containing nuclear envelope protein 1)
- NRF1 (nuclear respiratory factor 1)
- NTSR1 (neurotensin receptor 1)
- NFIX (nuclear factor I X)
- LGR5 (leucine rich repeat containing G protein-coupled receptor 5)
- CYP4X1 (cytochrome P450 family 4 subfamily X member 1)
- C2orf69 (chromosome 2 open reading frame 69)
- MCL1 (MCL1 apoptosis regulator, BCL2 family member)
- ERV3-1-ZNF117 (ERV3-1-ZNF117 readthrough)
- CNOT4 (CCR4-NOT transcription complex subunit 4)
- FOXN2 (forkhead box N2)
- MON1A (MON1 vesicular trafficking associated A)
- SPTB (spectrin beta, erythrocytic)
- ZNF771 (zinc finger protein 771)
- SPATA16 (spermatogenesis associated 16)
- TRIM52 (tripartite motif containing 52)
- COX18 (cytochrome c oxidase assembly factor COX18)
- ARHGAP32 (Rho GTPase activating protein 32)
- NEMP1 (nuclear envelope integral membrane protein 1)
- KPNB1 (karyopherin subunit beta 1)
- PWWP3A (PWWP domain containing 3A, DNA repair factor)
- RMP24 (ribonuclease MRP subunit p24)
- SEPTIN3 (septin 3)
- CCDC40 (coiled-coil domain 40 molecular ruler complex subunit)
- MERTK (MER proto-oncogene, tyrosine kinase)
- RAD21 (RAD21 cohesin complex component)
- SPARC (secreted protein acidic and cysteine rich)
- S100A6 (S100 calcium binding protein A6)
- ZNF618 (zinc finger protein 618)
- PCED1B (PC-esterase domain containing 1B)
- ANKRD13B (ankyrin repeat domain 13B)
- NLRC4 (NLR family CARD domain containing 4)
- TOX (thymocyte selection associated high mobility group box)
- TDRD12 (tudor domain containing 12)
- EYA1 (EYA transcriptional coactivator and phosphatase 1)
- STIM2 (stromal interaction molecule 2)
- PCLAF (PCNA clamp associated factor)
- OTUD6B (OTU deubiquitinase 6B)
- DNM2 (dynamin 2)
- KPNA2 (karyopherin subunit alpha 2)
- RBSN (rabenosyn, RAB effector)
- CTIF (cap binding complex dependent translation initiation factor)
- PRKCA (protein kinase C alpha)

Gene list: RAG1
recombination activating gene 1. The protein encoded by this gene is involved in activation of immunoglobulin V-D-J recombination. The encoded protein is involved in recognition of the DNA substrate, but stable binding and cleavage activity also requires RAG2. Defects in this gene can be the cause of several diseases. [provided by RefSeq, Jul 2008] (NCBI Entrez Gene Database, 5896)
